Organism: Homo sapiens
Source: Enrichr library LINCS L1000 Chem Pert
Set type: genes differentially expressed after treatment with a drug or compound
Resource: https://clue.io/

Up-regulated or higher (10):
- MPP3 (MAGUK p55 scaffold protein 3)
- EPHX2 (epoxide hydrolase 2)
- IGHMBP2 (immunoglobulin mu DNA binding protein 2)
- IMPG1 (interphotoreceptor matrix proteoglycan 1)
- KDELR2 (KDEL endoplasmic reticulum protein retention receptor 2)
- ACO2 (aconitase 2)
- ARHGDIA (Rho GDP dissociation inhibitor alpha)
- FSD1 (fibronectin type III and SPRY domain containing 1)
- ABCC5 (ATP binding cassette subfamily C member 5)
- CYP2E1 (cytochrome P450 family 2 subfamily E member 1)

Down-regulated or lower (29):
- ARHGAP35 (Rho GTPase activating protein 35)
- PWP1 (PWP1 homolog, endonuclein)
- C6orf62 (chromosome 6 open reading frame 62)
- CPNE3 (copine 3)
- APOC1 (apolipoprotein C1)
- AFF1 (ALF transcription elongation factor 1)
- COPS8 (COP9 signalosome subunit 8)
- ANK2 (ankyrin 2)
- ARHGAP33 (Rho GTPase activating protein 33)
- ANO10 (anoctamin 10)
- COPS7B (COP9 signalosome subunit 7B)
- CDH2 (cadherin 2)
- CFAP68 (cilia and flagella associated protein 68)
- ZNHIT6 (zinc finger HIT-type containing 6)
- CISD1 (CDGSH iron sulfur domain 1)
- LHCGR (luteinizing hormone/choriogonadotropin receptor)
- ZNF839 (zinc finger protein 839)
- CUL4B (cullin 4B)
- CMPK1 (cytidine/uridine monophosphate kinase 1)
- NRF1 (nuclear respiratory factor 1)
- ZNF79 (zinc finger protein 79)
- ZNHIT2 (zinc finger HIT-type containing 2)
- PLXND1 (plexin D1)
- EN1 (engrailed homeobox 1)
- NTRK2 (neurotrophic receptor tyrosine kinase 2)
- CCDC92 (coiled-coil domain containing 92)
- ZNF783 (zinc finger protein 783)
- ATP6V0E1 (ATPase H+ transporting V0 subunit e1)
- BMP3 (bone morphogenetic protein 3)

Gene set: CPC005 MCF7 6H-chelidonine (+)-10.0
